Set: RORB
Species: Homo sapiens
Database: Harmonizome dataset LINCS L1000 CMAP CRISPR Knockout Consensus Signatures
Description: RAR-related orphan receptor B. The protein encoded by this gene is a member of the NR1 subfamily of nuclear hormone receptors. It is a DNA-binding protein that can bind as a monomer or as a homodimer to hormone response elements upstream of several genes to enhance the expression of those genes. The encoded protein has been shown to interact with NM23-2, a nucleoside diphosphate kinase involved in organogenesis and differentiation, and to help regulate the expression of some genes involved in circadian rhythm. [provided by RefSeq, Feb 2014] (NCBI Entrez Gene Database, 6096)
Link: https://ncbi.nlm.nih.gov/gene/6096
Set type: gene perturbation
Association: gene-gene associations by differential expression of gene A following perturbation of gene B
Measurement: gene expression by L1000 assay

Increased expression (250):
FABP1, CPVL, SSBP2, A2M, SLC26A2, SELENOP, ALDH1A2, TUBB2A, C1orf115, IGFBP5, CXCL14, TSPAN7, PCK1, ECI2, DLK1, RNASE1, GPM6B, PEG3, RNASE6, NUSAP1, PEG10, OLFM1, COL4A5, MAP2K6, NPY,
TMSB15A, PLAT, DNASE1L3, NHS, CHN2, SELL, HNMT, SFRP1, CD302, LEF1, SORBS1, LRRC17, PBLD, ADAMDEC1, SUCLG2, SNAP25, AKR7A2, TFPI, ASRGL1, IL1R1, ADD3, GPR183, GUCY1B1, CNN3, SPARCL1,
BEX1, GARS1, SEC23A, SLC26A3, PRKAR2B, S100B, UGCG, CRYL1, MANSC1, ENPP4, ARID4A, ABCC4, SMARCA1, HOXB6, NES, TXNDC9, NID1, ALDH6A1, NELL1, ZBTB18, CDKN2C, APOC2, GUCY1A1, NCAM1, PLK1,
HAT1, ELOVL2, ANPEP, NRN1, NDUFS1, LTBP1, CLCA1, SUCLG1, COL3A1, ENPP2, OLFML3, TSNAX, ABCA8, TYRP1, GIMAP6, GREB1, ELOVL5, RTN1, FERMT2, TMX4, STMN2, IGFBP2, CDC42, QPRT, SHTN1,
MSX1, LAMP3, FCGBP, PTCH1, CTSG, DHTKD1, TNC, HADHA, APOB, SRPX, PECR, BEX3, MAOA, PLA1A, CHGA, GRIA2, MEN1, CCNG1, ACSL5, MATN2, ARG1, C1orf54, EFNB2, DCXR, PLP1,
COL18A1, PPP3CB, PLPP3, ADH1C, TCEAL9, PCCA, NIPSNAP2, IDH2, MGP, PRAME, CYBRD1, UBL3, RNF144A, MYLK, SLC2A4RG, C14orf132, SLC3A1, MT1E, IQGAP2, LORICRIN, CST3, GYG1, HAL, COLEC11, LYPLA1,
LANCL1, NR2F2, HOXB2, RUBCNL, TGFBR3, NETO2, CEP15, NSL1, ATP2B4, TMEM14B, LY75, KLHL23, DEFB1, NDN, GGH, DMD, MRTFB, CTSK, APOC3, ADGRL4, TMEM106C, CHRNA3, PDCD4, FAM171A1, C7,
MMD, GOLM1, TMEM231, TMEM168, TOM1L1, LBR, GPC3, ASCL1, CADM1, IFT52, HMMR, TPX2, CDH2, ACSM3, LAMC1, SPAG16, EPHX2, BPHL, PCLO, NME4, DAXX, GLUD1, CPM, BNIP3L, KLRB1,
HMGN2, ARHGAP29, BMPR1A, PCOLCE, RGS1, LAMA4, DEK, GIMAP4, ARL6IP1, AZF1, SFN, CD200, PPP2R3C, CADPS2, CEP68, HOXB7, NR5A2, BARD1, CHKB, CXCL12, ARHGAP15, FMO5, DPYD, PCGF2, RXYLT1,
PLCL1, SAMSN1, CS, ZG16, ECHDC2, GLDC, LYVE1, SRRM1, COCH, HEPH, DLGAP5, MDK, PMEL, SCGB2A1, TMT1A, SCD5, AKAP7, PAH, GSTO1, GPR37, SKP1, NUCKS1, TBC1D9, HOXB5, DDHD2

Decreased expression (250):
KRT7 S100A8 INHBA GPRC5A HSPA1A SLC38A1 KRT14 SERPINB5 CRYAB TRIM29 TCN1 DHRS2 MBOAT7 H2BC5 SLPI KRT17 SIK1 KRT13 HSPA6 SIRPA S100P KRT19 BMP2 ZBED2 PLAAT3
MAP7 SLC7A5 CHAC1 PSCA RBM34 TRIM16 PLK2 MET LAMB3 PLPP2 TGFA EPHA2 SLC31A2 GSTP1 COXFA4L2 SMAD7 CRK TAP1 MSLN SLC39A8 BHLHE41 SPRR3 GPX2 CEACAM5 INPP4B
S100A11 TNFAIP2 CEACAM6 CTSE PERP GBP2 SLC1A1 TUFT1 EPS8L2 HMOX1 ANOS1 SLC6A14 MUC5B S100A12 CD55 AMIGO2 KLK10 CEMIP SLCO4A1 HK2 YBX3 PFKP IL32 SGK1 CFD
FERMT1 RABAC1 PLEKHM1 PCNA ADO KRT15 CLIC3 CDC34 PIP PLXND1 EGR1 CSTB PPP1R15A POU2AF1 ASS1 MZB1 ZNF185 STIP1 PPFIA1 SLC2A1 TRIP6 IL1RN MN1 CDKN1A LOXL1
KLK11 HSPH1 TPD52L1 ACTN4 RGS13 TSPO LTBP2 CEBPB MNAT1 DRAM1 SQSTM1 MED13 DNAJB6 PTK2B PXDN TFF1 MLLT3 SRD5A1 PODXL SERPINB2 PITX1 PWWP3A COMP TFF2 IRAG2
HK1 UBE3C EZR GABRP SLC16A2 GRK5 PTK6 IPO13 TNFRSF10B RND3 KCNJ15 THBS2 AP3D1 TGM1 PRDX1 LAT2 COL10A1 PTHLH SMAD3 ITGA6 LY6D P3H2 SERPINB1 TNFRSF12A ALDH3A1
HOPX U2AF1 TAGLN MALL FXYD5 RELB AK1 STK38 IER5 NAGK NOTCH1 ANXA1 EHD3 LYPD3 FGD6 CASK AHNAK2 VLDLR HOMER3 FNDC3B SPOCK2 SOD2 RUNX1 YTHDF1 CA12
CSTA DAPK1 WARS1 HSPA4L NCF2 MYRF DSG3 PIM1 GADD45A DSP KRT6A GALNT14 HBEGF CLTB DENND3 KLF6 CTSD IFI16 ANKRD1 DDRGK1 CD14 ASNS HSPB8 CTNND1 KYNU
NEAT1 TYMP TMEM45A MFSD1 DNAJA1 EEF1D CDC37 TUBA4A ULBP2 GNLY LARP1 UPK1B BPGM LIMCH1 MMP10 CXCL11 AOPEP TIPARP SS18 RFTN1 TAX1BP3 CUX1 TLK2 CRIP1 GALNT3
AKAP8L CUL1 TLR2 SLC35D1 NIPBL CRYBG2 ITSN2 WWC1 TXNRD1 ANXA10 CXCL9 BSG AMDHD2 MCOLN1 GATA6 ALDH3B1 ADM IRAK1 SFRP4 ECM1 KRT6B ALOX5 PTPRE FABP7 ZC3H12A
